Organism: Rattus norvegicus
Source: PTMsigDB
Category: sites that change under a treatment, curated by PhosphoSitePlus

Proteins with sites that go up (5):
- Akt1 (AKT serine/threonine kinase 1): S473 up; PMID 16669788, 18952604
- Irs1 (insulin receptor substrate 1): S307 up; PMID 11606564, 15240096, 11160134, 14764603, 26468734
- Mapk1 (mitogen activated protein kinase 1): T183 up; Y185 up; PMID 14764603, 21188622
- Nfkbia (NFKB inhibitor alpha): S32 up; PMID 11266466, 16513650
- Rela (RELA proto-oncogene, NF-kB subunit): S535 up; PMID 16407467, 21904602

Signature: TNF
